A1CF
Homo sapiens, Harmonizome dataset LINCS L1000 CMAP CRISPR Knockout Consensus Signatures

APOBEC1 complementation factor. Mammalian apolipoprotein B mRNA undergoes site-specific C to U deamination, which is mediated by a multi-component enzyme complex containing a minimal core composed of APOBEC-1 and a complementation factor encoded by this gene. The gene product has three non-identical RNA recognition motifs and belongs to the hnRNP R family of RNA-binding proteins. It has been proposed that this complementation factor functions as an RNA-binding subunit and docks APOBEC-1 to deaminate the upstream cytidine. Studies suggest that the protein may also be involved in other RNA editing or RNA processing events. Several transcript variants encoding a few different isoforms have been found for this gene. [provided by RefSeq, Nov 2010] (NCBI Entrez Gene Database, 29974)

Link: https://ncbi.nlm.nih.gov/gene/29974
Set type: gene perturbation
Association: gene-gene associations by differential expression of gene A following perturbation of gene B
Measurement: gene expression by L1000 assay

Increased expression (250):
MAP7, S100P, AGR2, CSTA, CEACAM6, GALC, MMP12, TFF1, BASP1, SPINT2, PRUNE2, ALCAM, SERPINB5, NEBL, PCP4, SMC1A, ALDH3A1, GPX2, TSPAN8, NTS, CEACAM5, CXCL5, LSM5, TCIM, MAOA,
GJA1, CYP1B1, WFDC1, TCN1, PIP5K1B, COCH, SPOCK1, NEFH, OLFM4, TPD52L1, SFN, ADI1, TARP, FABP5, CALB1, PERP, GALNT7, ANXA3, FXYD3, MSMB, SLC1A1, PPP3CA, SLC15A2, ATP8A1, SLCO1B3,
TM4SF20, KRT6A, ACP3, ITGA8, PTHLH, HEPH, AOC1, PIR, DKK1, MYH11, AQP3, TRAPPC3, ADGRG6, KCNJ16, AMACR, LCK, TACSTD2, LY75, PCDH9, SLC3A1, SLC39A8, NTRK2, ATP8B1, SNCA, S100A12,
DSG3, MAP3K5, TESC, CHAC1, IKZF1, BANK1, PCTP, FERMT1, ALDH1A1, SYT1, P3H2, LTF, KLK2, SLC22A3, RTN1, CSRP3, BCL2A1, CST7, CRYBG1, COG7, CRISP3, IL2RG, CDH17, AMIGO2, TFF3,
ALDH2, TMPRSS2, GALNT3, KLK3, TCF7, PDE4D, RNASE2, SLC44A4, SLCO4C1, MALL, DES, APOD, NEDD9, RAD23B, ACTG2, ACE2, CNN1, FBXO11, SLC7A7, HMGCS2, KRT13, CD8A, LGALS13, TMC5, NPY,
GOLM1, SLC12A2, NPIPB3, SALL1, TRIM29, BPGM, ALOX5AP, AMD1, CCL19, OTULINL, CCL18, TKTL1, SLC17A3, ITGB4, BMP7, DSC2, MGAM, LGR5, CTSE, ABCC3, SLC47A1, KRT5, EPCAM, TP63, IRS2,
ALOX5, BTG1, ME1, ELF3, NPL, F2RL1, TRIM68, RPS26, CDH13, USH1C, XPOT, HS2ST1, POMZP3, ZNF652, CEACAM8, CAV2, NDNF, BMP6, CD38, PCOLCE2, ADO, IL33, SLC25A13, S100A11, DDB2,
TMEM158, RNF125, TOX3, C1orf116, PRPF4, PRR11, PLCB4, COL4A3, AKR1C3, CRYM, LAMC2, APLP2, RNASE3, H2BC5, SNAP25, SULT1C2, RUBCNL, HGD, R3HDM2, SH3YL1, MID1, MYB, BCL2L1, KLF5, ANXA13,
HS3ST1, LBH, NRCAM, RNF19B, IL33R, MMRN1, RRAS2, NUP62CL, PLEK2, AGA, PKP1, IRF6, PLN, SELE, RCAN1, AGTR1, JAG1, LRP4, SKAP2, XK, OFD1, ZNF329, NKX3-1, NRXN3, PPM1H,
AKAP7, NME4, NMRK1, AP2B1, LDB3, FCN1, AQP1, GPR65, QKI, SPOP, NKG7, CST1, GCNT3, FEZ1, LMNB1, SLC2A1, COL17A1, CSGALNACT1, PLA2G7, CFP, NIBAN1, INAVA, RHOB, FGFBP1, PGAP4

Decreased expression (250):
MBOAT7, TMT1A, SERPINA5, CRABP2, COL6A1, CFI, KRT23, PLAT, TCTA, AMDHD2, CEL, OBSL1, SERPINF1, MMP11, DHRS2, LYPD1, GNAS, PTGER3, NFKBIE, ZFHX4, C3, BST2, COL6A2, MXRA8, ALB,
IFITM3, PDZD2, CFB, THBS2, LEPROT, ARID4A, DNAJA3, CD99, SAA4, PCOLCE, EIF1AY, SLC43A3, LRRC17, IFI44L, PEG3, DDR2, LOX, RHOBTB3, LMO2, TIMP3, TFRC, SYNE3, ST6GAL1, KLF6, EMP1,
IFIT1, LUM, PDGFRL, STK10, DEFB1, PCLAF, DCN, SLIT2, ISG15, RTL8C, MX2, MX1, ASPN, CA2, RTN2, ADIPOR2, CCL20, GRAMD2B, SELENOP, MT1E, FLRT2, LAMA2, SERPING1, IFI44, MUC16,
SFRP1, KDM5D, GLT8D2, SPON1, ID2, TNFAIP3, ISLR, PNN, RARRES2, ZC2HC1A, TXLNA, SLC26A2, IFITM2, TBC1D9, BEX4, COL5A1, TCF4, SCD5, IDH2, GAS1, ITM2C, TCEAL9, SHOX2, OLFML2A, CXCL8,
H1-2, SDC2, GPC3, CD74, NHS, MRPS28, UCP2, SNAI2, ALDOA, PXDN, TMEM45A, GAMT, STC1, ATP6V1C1, AMBP, SH2B3, SPARC, IFI6, LRRC15, PDPK1, ITIH5, PCDH17, KLK5, FAM110B, ESR1,
QPRT, THY1, GPX1, LGALS3BP, XAF1, BEX1, PDE4DIP, PLK3, DLK1, FN1, VTCN1, TTR, MGAT4B, AHNAK, S100A4, GATM, MMP2, CNN3, MT2A, CTSK, TNNT1, CP, COL3A1, PPIF, CARD8,
CTSA, HERPUD1, STC2, REEP5, BHMT2, SMYD2, APOA2, TENM4, TSEN34, C1R, CST6, IFIT3, EIF5A, YES1, RSAD2, LRRFIP1, ITIH2, PANK3, TWIST1, PLEKHA4, WBP1L, PDZRN3, NNT, CRLF1, RNF167,
TP53, LY6E, SS18L1, ITPKB, RYR1, MMD, IL1RAP, PEG10, COL16A1, TNNI2, SF3B1, MATN2, IFITM1, VPS72, NCOA3, IFIH1, ELK3, PLXNC1, LSS, HSPA1A, UBL3, HPCAL1, NAA15, SPRY4, EIF6,
FBLN2, JUND, DBN1, TNFRSF10B, EEF1A2, CSNK2B, GPNMB, MAFB, LMNA, FAM114A1, CRIP2, EFHD1, TRIO, PITX3, CBX6, DOK5, TMEM230, NKTR, GGH, MIR22HG, OPHN1, ANKRD11, SLC16A6, ELOVL2, NDN,
MRC2, GSN, TBCC, RFX5, APOA1, KCTD14, KLF2, HOOK2, FRZB, KLK7, OLFML3, TIMP2, LOXL2, ARMC9, GAS7, DAAM2, PTGS1, SOWAHC, RAPSN, NCKAP1, CDH11, RNF24, VAMP5, PLAGL1, VKORC1
